GSE222758 0 V 1 CLOFAZIMINE HUMAN
Homo sapiens, Enrichr library RummaGEO DrugPerturbations 2025

Study: GSE222758
Set type: genes differentially expressed after treatment with a drug or compound
Resource: https://rummageo.com/

Up-regulated or higher (1220):
A2M, AASDHPPT, ABCC3, ABHD2, ABL1, ACADVL, ACER3, ACKR3, ACOT11, ACTC1, ACTR10, ACVR1, ADAM10, ADAM12, ADAM19, ADAMTS12, ADAMTS15, ADAMTS3, ADCY7, ADD3, ADGRG1, ADPGK, ADPRHL1, AGAP6, AGPS,
AGXT, AHCYL1, AKR1B10, AKR1C3, ALCAM, ALDH3B1, ALG10B, ALKBH8, AMH, AMIGO2, AMMECR1L, AMOTL2, AMPD2, ANKLE2, ANKRD1, ANKRD13A, ANKRD40, ANKRD52, ANTXR1, ANXA5, AOPEP, AP1G1, AP2M1, AP3S1, APMAP,
APOBEC3B, APPL2, ARB2A, ARCN1, ARHGAP11A, ARHGAP32, ARID5B, ARK2N, ARL5A, ARL5B, ARL6IP1, ARPC5, ARSI, ARSJ, ARTN, ASAH2B, ASAP1, ASDURF, ASPSCR1, ATAD2, ATG14, ATL3, ATN1, ATOH8, ATP11A,
ATP1B1, ATP2B1, ATP6AP2, ATRN, ATXN7L2, B4GALT1, B4GALT5, BAG5, BAZ1A, BBOX1, BBS10, BCCIP, BCL11B, BCL2A1, BDNF, BET1L, BIRC2, BIRC3, BLMH, BMAL1, BMERB1, BMP1, BMP6, BMPR1A, BMPR2,
BNIP2, BPNT2, BRD1, BRIX1, BTBD3, BTN2A1, BZW1, C1D, C1orf198, C1QTNF6, C2orf92, C4A, C5orf15, C8orf33, C8orf76, CA10, CALU, CALY, CAMK1D, CAMKK1, CAND1, CAPRIN2, CASD1, CASP8AP2, CAV1,
CAVIN1, CBFB, CBX3, CBX6, CCDC14, CCDC6, CCDC74B, CCDC80, CCL20, CCN2, CCNE2, CCNI, CCNJ, CCNL2, CCNT2, CCNY, CCPG1, CCT6A, CD109, CD164, CD276, CD44, CD59, CD82, CDC42SE1,
CDC42SE2, CDC50A, CDH11, CDH2, CDK1, CDK14, CDK3, CDK6, CDKL5, CEMIP2, CENPL, CEP135, CEP20, CEP78, CERK, CERS6, CERT1, CFAP97, CGGBP1, CHIC2, CHMP1B, CHRNA9, CHST11, CHST3, CHSY1,
CHSY3, CIRBP, CITED2, CKAP4, CLCF1, CLCN3, CLIC4, CLMP, CLPTM1L, CLSTN1, CLTC, CLU, CMAS, CMTM6, CNGA3, CNIH1, CNKSR1, CNOT9, CNRIP1, COL11A1, COL16A1, COL1A1, COL22A1, COL3A1, COL4A1,
COL4A2, COL5A1, COL5A2, COL5A3, COL6A1, COL6A2, COL6A3, COMMD3-BMI1, COPS4, COX20, COXFA4, CPE, CPT1B, CRCP, CREB3L2, CREM, CRIM1, CRIP2, CRYAB, CRYBG1, CSGALNACT2, CSPG4, CSRNP1, CSRP1, CSTF2T,
CTDSPL2, CTNNB1, CTPS1, CTTNBP2NL, CUEDC1, CUL2, CUL5, CXCL8, CXXC1, CXXC5, CYP27B1, CYP4F11, CYRIB, DCAF13, DCBLD1, DCBLD2, DCK, DCLK2, DCTN4, DCUN1D4, DDX11, DDX20, DDX39B, DDX42, DDX51,
DDX52, DDX56, DDX6, DEFB124, DENR, DERL1, DESI2, DGCR8, DGKD, DGKE, DHX29, DIMT1, DIO2, DMAP1, DMPK, DNAJA4, DNAJB14, DNAJB2, DNAJC24, DNAL1, DNTTIP2, DOCK10, DOT1L, DPH1, DPP8,
DPY19L1, DPY19L3, DRC9, DSTN, DUS4L-BCAP29, DUSP12, DUSP2, DYNLL1, DYNLT3, E2F1, E2F3, E2F6, ECT2, EDEM1, EDEM3, EDIL3, EED, EEIG2, EFEMP1, EFEMP2, EGR4, EI24, EIF2A, EIF2AK3, EIF3J,
EIF4A2, EIF4E, EIF4E2, EIF4G2, EIF5, ELL2, ELOVL5, EMC1, EMG1, EML3, EML4, EMP1, ENAH, ENC1, ENO3, ENTPD7, EPC1, EPHA2, EPHB2, EPHB6, EPHX1, EPM2AIP1, ERBIN, ERI2, ERLEC1,
ERLIN1, ERRFI1, ETNK1, ETS1, EVA1A, EXOC3L2, EXOC8, EXOSC9, F3, FAABTP, FAF2, FAM107B, FAM13B, FAM168B, FAM171A1, FAM174A, FAM204A, FAM20B, FAM227A, FAM234A, FAM3C, FAM76B, FAM91A1, FANCG, FAT1,
FBN1, FBXO30, FBXO5, FBXO9, FCRL1, FECH, FEM1B, FERMT2, FGF5, FGFR3, FHIP2A, FKBP10, FKBP14, FKTN, FLNC, FLRT2, FN1, FNDC3A, FNDC3B, FOSL2, FOXD1, FOXJ3, FOXRED2, FST, FSTL1,
FSTL3, FTH1, FTL, FURIN, FYCO1, FZD1, FZD6, FZD7, G3BP2, GABRB3, GABRQ, GALNT1, GALNT15, GALNT2, GALNT5, GAS1, GCLM, GDI1, GFPT2, GGCT, GID8, GJA1, GLG1, GLIPR1, GMCL1,
GNAI1, GNB4, GNG11, GNL2, GNL3L, GNPNAT1, GOLGA2, GOLIM4, GOLM2, GOLT1B, GOPC, GP6, GPAT3, GPATCH11, GPC1, GPCPD1, GPD2, GPR107, GPR176, GPR83, GPX3, GPX7, GPX8, GRAMD1B, GSR,
GTF2A1, GTF2H2C_2, GTF2H3, GTF3C4, GTPBP10, GUCY1A2, GZF1, HACD2, HAPLN1, HBEGF, HDAC2, HEATR1, HECTD2, HENMT1, HIF1A, HJV, HM13, HMGN2, HMOX1, HNRNPH1, HNRNPU, HOMER1, HOMER2, HR, HS2ST1,
HSD3B7, HSP90AA1, HSPA13, HSPA14, HSPA1B, HSPA8, HSPB8, HSPG2, HSPH1, HTATIP2, HTRA1, HTRA3, ICE2, ID1, ID2, ID3, ID4, IDS, IFRD1, IFT122, IGFBP5, IGFBP6, IGFL2, IL11, IL18,
IL27RA, IL2RB, IL4R, IL6, IL6R, ING5, INHBA, IPO7, IQCE, IQCJ-SCHIP1, IREB2, ISG20L2, ISLR, ITFG1, ITGA2, ITGA6, ITGAV, ITGB1, ITGB3, ITPRIP, IVNS1ABP, JADE1, JAG1, JKAMP, JPH3,
KANK1, KAZN, KBTBD2, KCMF1, KCNC2, KCNC3, KCNMA1, KCNQ5, KCTD15, KIF18B, KIF1A, KIF5B, KIF7, KIFC3, KIRREL1, KIRREL3, KITLG, KLF10, KLF12, KLF2, KLHDC8A, KLHL15, KLHL8, KMT2B, KNOP1,
KPNA4, KRT14, KRT17, KRT33B, KRT80, KRT81, KRTAP2-3, L3HYPDH, LAMC1, LAMP2, LAMTOR3, LANCL1, LATS1, LATS2, LCAT, LCLAT1, LEMD3, LFNG, LGALS3, LGR5, LIFR, LIMCH1, LIMD2, LIMS1, LIN7C,
LMNB2, LMO7, LOC102724428, LOX, LOXL2, LOXL4, LRIG1, LRP12, LRP8, LRRC14B, LRRC4C, LRRC8B, LRRC8C, LTBP3, LTV1, LUM, LY6G5B, MAD2L1, MAFK, MAGED1, MAGOHB, MAGT1, MAK16, MAMLD1, MAN1A2,
MAN2C1, MANEAL, MAP2K3, MAP3K14, MAP3K2, MAP7D3, MAPK6, MAPK8, MARCHF5, MARCHF6, MAT2A, MATN2, MAZ, MBNL1, MBOAT2, MBTPS2, MC1R, MCM10, MCM4, MCM8, MCM9, MDFIC, MDK, MDM2, MED18,
MEF2A, MEIS1, MEPCE, METRNL, MFAP2, MFAP3, MFAP5, MFGE8, MFSD1, MGP, MICAL1, MICAL2, MICALL2, MIER3, MINDY4, MMADHC, MMGT1, MMP14, MMP3, MMP9, MOCS2, MOK, MON2, MOXD1, MPRIP,
MRC2, MROH6, MSANTD3, MTIF2, MTMR12, MTMR2, MTNAP1, MTPN, MTSS2, MXRA8, MYBL1, MYBL2, MYCBP, MYO1E, NAA25, NAA50, NAB1, NAB2, NABP1, NALF1, NANOGNB, NAP1L3, NAPG, NAPRT, NBPF8,
NCDN, NCEH1, NDC1, NDOR1, NDRG1, NDUFAF4, NEBL, NECAP1, NECTIN3, NEDD9, NEGR1, NEIL2, NEK7, NES, NEURL4, NFATC2, NFATC3, NFKB2, NFKBIA, NFKBIZ, NFYA, NHLH1, NID1, NIFK, NKIRAS2,
NKX2-5, NNAT, NOC3L, NOG, NOL11, NOP56, NOTCH3, NPR2, NPTN, NPTXR, NQO1, NR3C1, NR4A1, NR4A2, NR4A3, NRAS, NRG1, NRIP1, NSUN2, NTRK1, NUDT6, NUP107, NUP153, NUP160, NUP35,
NUP58, NUS1, NXF1, NXT2, OGT, OLFM1, OLFM2, OR51D1, ORC5, OSBPL11, OSBPL8, OSGIN2, OSTC, OTUD6B, P3H1, P3H2, P3H4, P4HA3, P4HTM, PABIR2, PABPC1L, PALLD, PALS1, PANX1, PANX2,
PAPPA, PBX3, PCDH7, PCDHB16, PCID2, PCLO, PDCD6, PDE10A, PDE2A, PDE4DIP, PDE8A, PDGFRB, PDLIM7, PFKFB3, PGAP3, PGM3, PHF20L1, PHLDB2, PHTF2, PICALM, PIF1, PIGO, PIGW, PIGX, PITPNB,
PLCH2, PLEK2, PLEKHG4, PLK2, PLOD2, PLPP3, PLPP4, PLPP5, PLXNA2, PLXNA4, PLXND1, PMEPA1, PNO1, PNPLA2, PODXL, POFUT1, POFUT2, POGLUT3, POLE, POLE2, POLE3, POLR1G, POM121, POMK, POMP,
POU4F2, PPFIA1, PPFIBP1, PPIF, PPIP5K2, PPP1CB, PPP1R14C, PPP1R15B, PPP1R3C, PPP2R1B, PPP3CA, PPP3R1, PPP4R1, PPP6R3, PPTC7, PRELID3B, PRICKLE2, PRKAA1, PRKAB2, PRKAR1A, PRKCA, PRKRA, PRMT3, PRMT6, PRMT7,
PRP4K, PRPF38A, PRRT2, PSMA4, PSMC6, PSMD12, PTGIS, PTGS1, PTHLH, PTK2, PTK7, PTPN2, PTPRE, PTPRJ, PTPRN, PTPRR, PTX3, PURB, PWP2, PXMP2, QKI, QRFPR, QRSL1, QSER1, QSOX2,
QTRT2, RAB18, RAB22A, RAB31, RAB3GAP1, RAD18, RAD21, RANBP6, RAP1B, RAPH1, RASA4, RASA4B, RASSF3, RASSF8, RB1, RBAK-RBAKDN, RBBP4, RBBP8, RBM14-RBM4, RBM3, RBM4, RBMS1, RC3H2, RCAN1, RCAN2,
RCC2, RCHY1, RDH10, RECQL4, RELT, RFK, RFLNB, RGMB, RGS4, RHOBTB1, RHOBTB3, RIMKLB, RINT1, RIOK2, RIPOR2, RMI1, RMP64, RNASEH1, RND3, RNF11, RNF121, RNF138, RNF14, RNF145, RNFT1,
ROBO1, RPF1, RPL26L1, RPRD1B, RRM2, RRP12, RTL6, RUSC2, RWDD4, S100A2, S100A4, SAA2, SACK1G, SACK1H, SACM1L, SACS, SAMD11, SAMD14, SAR1A, SASS6, SCARA3, SCARF2, SCFD1, SCG5, SCUBE3,
SDC2, SDE2, SEC23A, SEL1L, SEL1L3, SELENOS, SELENOT, SEMA3C, SEMA3F, SEMA7A, SENP1, SEPTIN11, SERINC3, SERPINA1, SERPINE1, SERPINE2, SERPINH1, SETD7, SEZ6L, SF1, SFMBT2, SFTPC, SGCB, SGK1, SGPL1,
SH3BP4, SH3BP5L, SH3KBP1, SHC1, SIRPA, SKI, SKIL, SLC10A3, SLC13A2, SLC16A1, SLC19A1, SLC19A2, SLC20A1, SLC25A15, SLC25A21, SLC25A45, SLC26A2, SLC30A6, SLC35B4, SLC35D1, SLC35G1, SLC38A1, SLC39A10, SLC39A14, SLC39A6,
SLC39A9, SLC3A2, SLC43A2, SLC4A2, SLC4A7, SLC5A3, SLC5A6, SLC6A4, SLC6A6, SLC7A1, SLC7A11, SLC7A5, SLC7A6, SLC9A7, SLF2, SLFNL1, SLIT2, SLIT3, SLN, SLX1A, SMAD5, SMAD6, SMAD7, SMAD9, SMARCAD1,
SMARCD3, SMC5, SMG7, SMG8, SMG9, SMIM29, SMOC1, SMPDL3B, SNAP23, SNAPC5, SNIP1, SNRPB2, SNX13, SOCS4, SOCS5, SON, SOX15, SPARC, SPATA31C2, SPDL1, SPIN4, SPNS1, SPTLC1, SPTLC2, SPTY2D1,
SRD5A1, SRFBP1, SRP19, SRPK3, SRSF1, SRSF10, SRSF6, SRXN1, SSR1, ST3GAL5, STAMBP, STARD7, STEEP1, STK36, STK38L, STRA6, STRN, STRN3, STRN4, STX16, SUCO, SUSD4, SUSD5, SYNCRIP, SYT12,
SYTL5, TAF11, TAF13, TAFA5, TAGLN, TAOK2, TAPT1, TASOR2, TATDN1, TBC1D4, TBL1XR1, TBX3, TCAF2, TCF7L2, TCIM, TCIRG1, TCP1, TDG, TEAD1, TENM2, TERF2IP, TEX13C, TFPI2, TGDS, TGFB2,
TGFBI, TGFBR2, TGOLN2, THBS1, THUMPD1, TIAL1, TIAM2, TIMM8A, TIMP1, TM2D1, TM4SF1, TM7SF2, TM9SF2, TM9SF3, TMBIM4, TMED2, TMEM100, TMEM106B, TMEM120B, TMEM132A, TMEM164, TMEM18, TMEM184A, TMEM185B, TMEM201,
TMEM38B, TMEM50A, TMEM68, TMOD3, TMPO, TMTC1, TMX1, TMX3, TNFRSF12A, TNFRSF13C, TNFRSF21, TNIP3, TNS1, TOMM20, TOMM70, TONSL, TOP2B, TOR1AIP1, TOR1B, TP53RK, TPBGL, TPCN1, TPM1, TRA2B, TRAF1,
TRAF3, TRAF4, TRAM1, TRAPPC6B, TRIB1, TRIB2, TRIM16, TRIM26, TRIML2, TRIP12, TRMT5, TRMU, TSC22D2, TSPAN14, TSPAN5, TSPAN9, TSPYL2, TSPYL5, TTC14, TTC17, TTC4, TTC8, TTYH2, TUB, TUBA4A,
TUBGCP3, TUG1, TWF1, TXNRD1, UAP1, UBASH3B, UBE2G1, UBE2QL1, UBE3A, UBFD1, UBL3, UBL4A, UBLCP1, UBQLN1, UFL1, UGCG, UHMK1, ULBP2, UNC5B, UNKL, UPF3A, USP11, USP12, USP14, USP22,
USP3, USP33, USP36, USP37, USP38, UTP15, UTP23, UTP25, VAMP2, VAPA, VGLL3, VTI1B, WAC, WDR35, WDR36, WDR43, WDR5, WDR73, WDR75, WDR82, WDR90, WHRN, WNK4, WNT7B, WTIP,
XPOT, XYLT1, YES1, YIPF5, YIPF6, YJEFN3, YPEL5, YRDC, YTHDF3, ZBED5, ZBTB5, ZCCHC10, ZDHHC17, ZDHHC23, ZFAND5, ZFP30, ZFP69B, ZFP91, ZFR, ZFYVE16, ZFYVE27, ZMIZ1, ZMPSTE24, ZNF146, ZNF239,
ZNF26, ZNF260, ZNF276, ZNF286A, ZNF322, ZNF35, ZNF420, ZNF426, ZNF469, ZNF529, ZNF587B, ZNF593OS, ZNF639, ZNF662, ZNF664, ZNF692, ZNF704, ZNF778, ZRANB1, ZWINT

Down-regulated or lower (1383):
AARS1, ABCA1, ABCA3, ABCB9, ABCF2-H2BK1, ABCG2, ABHD14B, ABLIM1, ABLIM3, ABR, ACACA, ACBD6, ACD, ACLY, ACO1, ACOT1, ACOT13, ACOT7, ACOT8, ACP6, ACSF2, ACSS2, ACSS3, ACTA2, ACTN1,
ACTR1A, ACTR1B, ADAM15, ADAM22, ADAR, ADCY9, ADD1, ADGRD1, ADGRE2, ADGRE5, ADM2, ADORA2B, ADPRH, AFAP1L1, AFF1, AGAP2, AGFG2, AGPAT2, AHDC1, AHNAK2, AIF1L, AIG1, AJUBA, AK1, AK4,
AK5, AK7, AKAP12, AKNA, ALDH4A1, ALDH7A1, ALDOC, ALKBH4, ALOX5, ALOXE3, ALPK1, ALPL, AMOT, ANGPTL2, ANK2, ANKRA2, ANKRD34A, ANKRD46, ANKRD9, ANO10, ANO2, ANXA1, ANXA11, ANXA3, ANXA4,
ANXA6, AOX1, AP1B1, AP1M2, AP2A1, AP2B1, AP3D1, APBB1, APEH, APLN, APOBEC3C, APOL1, APOL2, APOL6, APP, APRT, AQP4, ARAP1, ARAP3, ARC, AREG, ARF3, ARFGEF3, ARG2, ARHGAP22,
ARHGAP23, ARHGAP25, ARHGAP26, ARHGAP9, ARHGDIB, ARHGEF1, ARHGEF18, ARHGEF28, ARID3A, ARL2, ARL4C, ARL6IP4, ARL6IP5, ARMC7, ARMCX1, ARPC1B, ARPP21, ARRB2, ARVCF, ASAP2, ASF1B, ASIC1, ASPHD2, ASPNAT, ATF3,
ATF7IP, ATOX1, ATP13A2, ATP5MC1, ATP6V0D1, ATP6V0E2, ATP6V1F, B3GNT3, B4GALNT4, BATF2, BAZ2A, BBC3, BBOF1, BBS7, BCAR3, BCKDK, BCL2L1, BCL3, BCL9, BCORL1, BEST3, BEX3, BEX5, BHLHE40, BIN1,
BLACAT1, BLTP2, BLVRA, BLVRB, BMP4, BNIP3, BOD1, BPNT1, BTG2, BTN3A1, BTN3A2, C13orf42, C19orf33, C19orf85, C1orf115, C1orf226, C1orf94, C1QTNF1, C2CD4C, C6orf15, CABIN1, CABYR, CACNG7, CALB1, CALCOCO2,
CALM3, CALR, CAMK2N1, CAMKK2, CAP1, CAPN1, CAPN2, CARD10, CARD11, CARD8, CARM1, CARS1, CASP1, CASP10, CASP4, CASP6, CASP9, CAVIN2, CBX1, CC2D1A, CCBE1, CCDC102A, CCDC148, CCDC184, CCDC69,
CCDC77, CCDC88B, CCL3, CCN3, CCND2, CCNJL, CD163L1, CD180, CD22, CDC34, CDC42BPB, CDC42EP2, CDC42EP3, CDC42EP4, CDCA7L, CDCP1, CDH4, CDIP1, CDK9, CDPF1, CDR2L, CEBPD, CELA3B, CEP250, CEP55,
CERCAM, CFAP206, CFDP1, CFH, CGN, CGNL1, CGREF1, CHCHD10, CHD4, CHD7, CHL1, CHRFAM7A, CHRNB1, CHST1, CHURC1-FNTB, CIART, CIC, CILK1, CKB, CLASP1, CLCN7, CLEC11A, CLIC5, CLIP4, CLMN,
CLN3, CLPP, CMBL, CMPK2, CMTM3, CNNM2, CNOT12, CNPY3, CNTN1, CNTNAP1, CNTNAP3, COG1, COL6A5, COL9A2, COQ8B, CORIN, CORO1B, CPA4, CR2, CRACD, CREBRF, CRELD2, CRLF2, CRTAP, CS,
CSF2RA, CSMD2, CSMD3, CSNK1G2, CSRP3, CSTB, CTDNEP1, CTDSP2, CTNNBIP1, CTPS2, CTSA, CTSD, CTU1, CUEDC2, CUTA, CXCL2, CYB5A, CYB5B, CYBRD1, CYFIP2, CYP1A1, CYP2U1, CYSTM1, CYTH3, DAB2,
DBI, DBN1, DBNDD1, DCTN2, DDB2, DDIT3, DDIT4, DDX60L, DEDD2, DEPP1, DGKA, DGLUCY, DHCR24, DHCR7, DHRS13, DHRS7, DIPK1B, DLC1, DMKN, DNAAF3, DNAJB1, DNAL4, DNASE1L1, DNM2, DNMBP,
DNMT1, DNPH1, DOC2A, DOCK4, DOK1, DOK7, DPF3, DPM3, DPP7, DPP9, DPPA2, DPYSL2, DPYSL3, DPYSL5, DSE, DTNA, DTX3, DTX3L, DUS2, DUSP5, DYSF, EDEM2, EEF1A1, EEF1A2, EEF1G,
EEF2, EFHD2, EFL1, EFNA3, EFNB1, EFR3B, EGFL6, EGFL7, EGFR, EGLN2, EGLN3, EHD4, EHHADH, EHMT2, EID2, EIF2AK1, EIF3K, EIF3L, EIF4B, EIF4EBP1, ELMO2, EML2, EN1, ENO1, ENO2,
ENPP5, ENSA, ENTREP3, EPB41, EPDR1, EPG5, EPHB1, EPHB4, EPOP, EPOR, EPPK1, EPS15, EPS8, EPS8L2, ERBB3, ERC2, ERG28, ERGIC1, ERP29, ESPL1, ETV5, EVI5L, EXD2, FADS2, FAHD1,
FAHD2A, FAM117A, FAM167B, FAM171A2, FAM181B, FAM222B, FAM50A, FAM78B, FASN, FBL, FBLN1, FBXL14, FBXL15, FBXL16, FBXL18, FBXL19, FBXL7, FBXO32, FCHO1, FDFT1, FDPS, FDXR, FGF11, FGFR4, FHIP1A,
FHIT, FKBP15, FKBP5, FKBP9, FKBPL, FLG, FLII, FLNB, FLOT2, FLT3LG, FLT4, FLYWCH1, FOCAD, FOXK2, FOXO6, FRAS1, FRMD4A, FRMD4B, FRMD5, FRY, FSD1, FYCO1, FYN, FZD2, G0S2,
GAB2, GABARAPL1, GABRP, GALM, GALNT11, GALNT14, GALNT18, GALNT6, GAPDH, GAS6, GBA3, GCNT2, GDF15, GDNF, GDPD1, GIPC1, GIT1, GJB3, GLI3, GLP1R, GLT8D2, GLTP, GLUL, GLYAT, GM2A,
GNAO1, GNE, GNGT2, GNPDA1, GOLT1A, GOT2, GPNMB, GPR108, GPR161, GPR162, GPR173, GPR45, GPSM3, GPT2, GPX1, GRID1, GRIN2D, GRIP2, GSDMD, GSG1, GTF2IRD1, GTSE1, GUCD1, GULP1, H1-0,
H1-10, H2AC6, H2BC11, H2BC12, HABP4, HADH, HADHA, HAGH, HBE1, HDAC11, HDAC8, HDAC9, HDGFL2, HEBP1, HECW2, HELZ2, HERC6, HERPUD1, HERPUD2, HES7, HEXA, HHAT, HHLA1, HHLA2, HIBADH,
HIF3A, HIGD1C, HLA-E, HLA-F, HMGA1, HMGB2, HMGN5, HNRNPH3, HNRNPM, HOMEZ, HOOK2, HOXA5, HOXA7, HOXB13, HOXB2, HOXB3, HOXB5, HOXB6, HOXB7, HOXB9, HS1BP3, HSD17B14, HSD17B4, HSD17B7, HSP90B1,
HSPA5, HSPA9, HTR3A, ICAM1, IDH1, IFI16, IFI27, IFI27L2, IFI44, IFI44L, IFI6, IFIH1, IFIT1, IFIT3, IFITM2, IFITM3, IGDCC4, IGF2BP1, IGF2BP2, IL15RA, IL17RD, IL1A, IL38, ILDR2, IMPA2,
INKA1, INKA2, INPP1, INPP4B, INPP5D, INPP5F, INSIG1, INTS3, IRAK1, IRF1, IRF2, IRF9, ISOC2, ITGA3, ITGA4, ITGB8, ITM2C, ITPK1, ITPR2, ITPR3, JADE2, JAKMIP2, JUND, KALRN, KATNIP,
KCNH8, KCNQ3, KCTD12, KDM4A, KHDRBS3, KHK, KHSRP, KIAA1191, KIAA1671, KIF13B, KIF20A, KIF20B, KIF21B, KIF3C, KIF5A, KISS1, KLF5, KLF6, KPNA2, KPNB1, KRT15, KRT18, KSR1, L1CAM, L3MBTL3,
LAMA5, LAMTOR2, LAMTOR4, LAPTM5, LARP6, LASP1, LDAF1, LDB2, LDHA, LDHB, LDLR, LGALS1, LGALS3BP, LGALSL, LIMK1, LITAF, LLGL2, LMBR1, LMNB2, LMTK3, LOC102724560, LONRF1, LPCAT3, LPIN1, LPIN2,
LRFN1, LRP10, LRP11, LRRC20, LRRC3, LRRK1, LSM4, LTA4H, LTBP4, LTBR, LZTFL1, LZTS1, LZTS2, LZTS3, MACF1, MAEA, MAML2, MANF, MAP1S, MAP3K6, MAP3K9, MAP4, MAP4K2, MAPK3, MAPK8IP1,
MARCHF8, MARCHF9, MARCO, MAST2, MAST4, MCAM, MCCC1, MCF2L, MCM7, MCTP1, MEGF10, MEGF8, MEN1, MEX3A, MGAT4B, MICA, MID1IP1, MIMS2, MINDY1, MINK1, MISP, MKNK2, MKRN1, MLLT1, MLLT3,
MLLT6, MMAB, MMP1, MMP17, MMS19, MNS1, MNT, MOB3A, MPC1, MPST, MREG, MRGPRE, MRM1, MROH1, MRPL13, MRPL20, MRPS18B, MRPS2, MRPS34, MRPS35, MSRB1, MTCH2, MTFP1, MTMR4, MTUS1,
MUC1, MUC3B, MUSK, MVB12A, MVD, MVK, MVP, MX2, MXRA7, MYDGF, MYEF2, MYH10, MYH15, MYH16, MYH9, MYL6B, MYLK, MYO18A, MYO1D, MYO1E, MYO6, MYO7A, MYOF, MZT2A, N4BP1,
NAA80, NACC1, NAGA, NANOS1, NAT14, NAV1, NAV2, NBR1, NCAM1, NCAM2, NCAPD2, NDRG4, NDUFB8, NDUFS2, NDUFV3, NECTIN2, NEDD4L, NEFL, NELL2, NETO1, NEURL1B, NHERF1, NHERF2, NHP2, NHSL3,
NIBAN2, NICN1, NIPAL3, NIPAL4, NIPSNAP1, NKD2, NKX2-1, NKX3-2, NLRC5, NME1-NME2, NME4, NMRK1, NNMT, NOVA2, NPAS2, NPC1, NPC2, NPEPPS, NPIPA5, NPRL2, NR1D1, NR2F2, NR2F6, NREP, NRG2,
NSDHL, NTHL1, NTM, NTPCR, NUCB1, NUDT5, NUMB, NUP210, NXF2, NXF2B, NXN, NYAP1, OAF, OAS2, OAS3, OASL, OAT, OAZ2, OCEL1, OCIAD2, ODAPH, OGDH, OGDHL, OGFR, OPA3,
OPN3, OPTN, OR52N5, OSBPL10, OSCAR, OSMR, OTUB2, OTX1, P2RX5, P3H3, P4HB, PABPC1, PADI3, PAFAH1B3, PAG1, PAPLN, PAPPA2, PARD3, PARD6G, PARP1, PARP14, PARP9, PCBD1, PCDH15, PCSK1N,
PCYT2, PDE9A, PDGFB, PDIA3, PDIA4, PDIA6, PDK3, PDLIM1, PDZD2, PEBP1, PFDN6, PFKFB4, PFKL, PFKM, PGAM4, PGAP4, PGF, PGK1, PGM1, PGM5, PGP, PHACTR3, PHC2, PHETA1, PHF10,
PHGDH, PHKA1, PHLDA3, PI4K2A, PI4KB, PIANP, PIK3AP1, PIK3C2B, PIK3R2, PINK1, PKD1L2, PKDCC, PKN1, PKN3, PKP2, PLA2G4C, PLAC1, PLAC8, PLAGL1, PLAU, PLBD2, PLCB3, PLCD3, PLCG1, PLD3,
PLEKHA4, PLEKHA6, PLEKHB1, PLEKHF1, PLEKHH1, PLEKHJ1, PLEKHM1, PLIN2, PLIN3, PLOD1, PLPP6, PLS1, PLSCR1, PLXNB3, PMAIP1, PML, PMP22, PNKD, PNLIPRP3, PNMA2, PNMA6A, PNPLA3, PNPLA6, PODXL2, POLR2F,
POLR2L, POLR3GL, POM121L2, POU2F2, POU3F3, PPIP5K1, PPM1E, PPP1R10, PPP1R13L, PPP1R14A, PPP1R16B, PPP1R18, PPP1R26, PPP1R7, PPP1R9A, PPP1R9B, PPP2R2C, PRCD, PRICKLE1, PRKCD, PRKCZ, PRKD2, PRMT2, PROCR, PROS1,
PROSER2, PRR36, PRR5, PRR5L, PRRC2A, PRRC2B, PRUNE2, PSD4, PSMB8, PSMB9, PSMD2, PTCHD4, PTGES2, PTPN13, PTPRF, PTPRN2, PXDN, PXYLP1, PYCR1, PYGL, PYGO2, QPRT, RAB11FIP5, RAB15, RAB26,
RAB27A, RAB29, RAB38, RAB3IL1, RAB6B, RABAC1, RAD51B, RASGEF1A, RASGRF1, RBBP7, RBMS2, RCOR2, RD3, RDH11, REEP6, RENBP, RESF1, RETSAT, REXO2, RFX5, RGMA, RGS9BP, RHBDF2, RHOF, RHPN2,
RIGI, RMI2, RNASE12, RNASEK, RNF10, RNF138, RNF144A, RNF213, RNF44, RNPEP, RNPEPL1, ROBO4, RORA, RPL13A, RPL15, RPL23, RPL27A, RPL29, RPL3, RPL31, RPL35A, RPL36, RPL39, RPL7, RPN1,
RPP25L, RPS17, RPS23, RPS27, RPS28, RPS6KA1, RPS8, RPUSD3, RRAGD, RRAS, RSAD2, RSU1, RTL8C, RTN4R, RTN4RL2, RTP3, RUNX2, S100A6, SAC3D1, SAE1, SALL2, SAMD12, SAMD9, SAMD9L, SAMHD1,
SAP30, SAP30BP, SARS1, SBK1, SBNO2, SCAPER, SCARB1, SCD, SCD5, SCEL, SCGB3A2, SCMH1, SCN5A, SCN9A, SCPEP1, SCRN1, SDC1, SDC4, SDF2L1, SDHA, SDK1, SEC14L2, SEMA3E, SEMA4B, SEPHS2,
SEPTIN12, SEPTIN4, SEPTIN6, SEPTIN8, SEPTIN9, SERPINB6, SESN2, SFTPA2, SFXN3, SH2D5, SH3D19, SH3PXD2B, SH3TC2, SHFL, SHKBP1, SHMT1, SHMT2, SHOC1, SIGMAR1, SIPA1L3, SIRT2, SLAMF7, SLC12A7, SLC16A13, SLC17A5,
SLC18B1, SLC22A15, SLC22A5, SLC25A1, SLC25A23, SLC25A3, SLC25A6, SLC27A1, SLC27A4, SLC29A2, SLC2A1, SLC2A13, SLC2A3, SLC2A6, SLC30A3, SLC35F3, SLC37A4, SLC39A1, SLC44A2, SLC4A11, SLC50A1, SLC6A8, SLC75A1, SLCO4C1, SLFN5,
SLMAP, SLPI, SMARCD1, SMARCD2, SMCR8, SMIM10, SMIM29, SMURF1, SNCB, SNRPF, SNX12, SNX21, SNX30, SNX33, SNX9, SOAT2, SOX17, SOX9, SP100, SP140, SP140L, SP8, SPATA12, SPATC1L, SPIDR,
SPNS2, SPPL2A, SPRED3, SPSB1, SPTBN2, SPX, SQLE, SQOR, SREBF1, SREBF2, SRGAP2, SRI, SRPX, SSC4D, STAC, STAP2, STARD4, STARD5, STARD9, STAT1, STAT2, STAT3, STAT6, STEAP3, STIM1,
STK31, STK39, STMN2, STN1, STPG4, STRBP, STRIP2, STX10, STX6, STXBP1, STXBP6, SUCLG2, SUMF2, SV2A, SWAP70, SYCP2L, SYN2, SYNGR1, SYNGR3, SYT1, SYT16, SYT17, SYT9, SYTL1, SYTL2,
SYTL3, TAC4, TAF7, TANC1, TARS1, TARS2, TBC1D1, TBC1D2, TBC1D8, TBC1D9, TCEAL9, TCF20, TCOF1, TCP11L2, TDRD7, TDRKH, TEAD3, TECR, TEF, TENM4, TESC, TGIF1, TGM2, TGM4, THAP11,
THEM6, THOC6, THOP1, THRSP, THSD7B, TIAM1, TIMP2, TIPE1, TLE3, TLN1, TLN2, TLR3, TM4SF19, TM7SF3, TMA7, TMBIM1, TMBIM6, TMC7, TMCC3, TMEM129, TMEM151A, TMEM154, TMEM158, TMEM205, TMEM229B,
TMEM44, TMEM63B, TMEM71, TMEM94, TMSB4X, TMTC4, TNFAIP2, TNFRSF14, TNFSF15, TNIK, TNK2, TNNT2, TNRC18, TNRC6B, TOB2, TOMM40L, TOP1MT, TOP6BL, TOX2, TOX3, TP53I11, TPD52L1, TPST1, TPX2, TRABD2B,
TRANK1, TRAP1, TRERF1, TRIB3, TRIM14, TRIM21, TRIM22, TRIM5, TRIM6-TRIM34, TRIM62, TRIM65, TRIM69, TRIM8, TRIP10, TRPV2, TRPV3, TSC22D4, TSEN34, TSPAN1, TSPAN17, TSPAN4, TSPAN7, TTC7B, TTC9, TUBA1A,
TUBB, TUBB2B, TUBB3, TUBB4A, TUBB6, TUFM, TULP3, TWF2, TXNIP, TXNRD2, TYRP1, UAP1L1, UBAC1, UBALD2, UBE2L6, UBE4B, UBOX5, UBXN1, UCP2, UHRF1, UNC13B, UPP1, UQCR10, UQCRC2, UQCRFS1,
URGCP, USF2, USP18, USP28, USP32, USP35, UTRN, UVRAG, VANGL2, VARS1, VAT1, VAT1L, VAV1, VDAC1, VEGFB, VEPH1, VIM, VPS26C, VPS51, VSTM1, WASF1, WASHC2C, WDR54, WIPF1, WIPI1,
WLS, WWOX, XAF1, XRCC4, YARS1, YEATS2, YIF1B, ZBTB4, ZBTB7B, ZC3H7A, ZC3H7B, ZC3HAV1, ZDHHC8, ZFHX3, ZFP36L1, ZFP36L2, ZFYVE1, ZFYVE26, ZHX2, ZMYM3, ZMYND8, ZNF114, ZNF280A, ZNF395, ZNF554,
ZNF71, ZNF768, ZNF775, ZNF79, ZNF860, ZNFX1, ZSCAN12, ZSWIM4
